# BRD-K37687095_AZD-8330_BT20_24_h_1.11_um

Organism: Homo sapiens
Source: Harmonizome dataset LINCS L1000 CMAP Signatures of Differentially Expressed Genes for Small Molecules
Set type: small molecule perturbation
Association: gene-small molecule associations by differential expression of gene following small molecule perturbation
Measurement: gene expression by L1000 assay

Increased expression (13):
- ABHD4 (abhydrolase domain containing 4, N-acyl phospholipase B)
- ADGRG2 (adhesion G protein-coupled receptor G2)
- APPBP2 (amyloid beta precursor protein binding protein 2)
- CES1 (carboxylesterase 1)
- CLU (clusterin)
- CSTA (cystatin A)
- DDIT4 (DNA damage inducible transcript 4)
- HMOX1 (heme oxygenase 1)
- PIR (pirin)
- RAB31 (RAB31, member RAS oncogene family)
- THAP11 (THAP domain containing 11)
- TSC22D3 (TSC22 domain family member 3)
- WIPI1 (WD repeat domain, phosphoinositide interacting 1)

Decreased expression (16):
- 1060P11.3
- CAMK2N1 (calcium/calmodulin dependent protein kinase II inhibitor 1)
- CDC45 (cell division cycle 45)
- ENOPH1 (enolase-phosphatase 1)
- EREG (epiregulin)
- FOSL1 (FOS like 1, AP-1 transcription factor subunit)
- NRIP1 (nuclear receptor interacting protein 1)
- NTRK2 (neurotrophic receptor tyrosine kinase 2)
- PCNA (proliferating cell nuclear antigen)
- RANBP1 (RAN binding protein 1)
- SLC43A3 (solute carrier family 43 member 3)
- SLC5A3 (solute carrier family 5 member 3)
- TM4SF1 (transmembrane 4 L six family member 1)
- TOX3 (TOX high mobility group box family member 3)
- TSPAN4 (tetraspanin 4)
- UBE2S (ubiquitin conjugating enzyme E2 S)
